Organism: Homo sapiens
Source: Harmonizome dataset Carcinogenome Chemical Perturbation Carcinogenicity Signatures
Set type: small molecule perturbation
Association: gene-small molecule perturbation associations by differential expression of gene following small molecule perturbation
Measurement: gene expression by L1000 assay

Increased expression (60):
- CXCL2 (C-X-C motif chemokine ligand 2)
- HMGA2 (high mobility group AT-hook 2)
- SCCPDH (saccharopine dehydrogenase (putative))
- MAMLD1 (mastermind like domain containing 1)
- EVL (Enah/Vasp-like)
- MAP7 (microtubule associated protein 7)
- TATDN2 (TatD DNase domain containing 2)
- IGFBP3 (insulin like growth factor binding protein 3)
- CXCL3 (C-X-C motif chemokine ligand 3)
- IGF2BP2 (insulin like growth factor 2 mRNA binding protein 2)
- MYC (MYC proto-oncogene, bHLH transcription factor)
- NPDC1 (neural proliferation, differentiation and control 1)
- AGR2 (anterior gradient 2, protein disulphide isomerase family member)
- FHL2 (four and a half LIM domains 2)
- MCUR1 (mitochondrial calcium uniporter regulator 1)
- PDIA5 (protein disulfide isomerase family A member 5)
- MEAF6 (MYST/Esa1 associated factor 6)
- NT5E (5'-nucleotidase ecto)
- TSPAN4 (tetraspanin 4)
- TGFBR2 (transforming growth factor beta receptor 2)
- TMEM50A (transmembrane protein 50A)
- TCFL5 (transcription factor like 5)
- TLCD3A (TLC domain containing 3A)
- DCUN1D4 (defective in cullin neddylation 1 domain containing 4)
- AKR7A2 (aldo-keto reductase family 7 member A2)
- RBKS (ribokinase)
- PYGL (glycogen phosphorylase L)
- EIF4EBP1 (eukaryotic translation initiation factor 4E binding protein 1)
- P4HA2 (prolyl 4-hydroxylase subunit alpha 2)
- IGHMBP2 (immunoglobulin mu DNA binding protein 2)
- XDH (xanthine dehydrogenase)
- LPO (lactoperoxidase)
- SMYD5 (SMYD family member 5)
- POLD4 (DNA polymerase delta 4, accessory subunit)
- FMNL3 (formin like 3)
- CIAO3 (cytosolic iron-sulfur assembly component 3)
- PRL (prolactin)
- CKAP4 (cytoskeleton associated protein 4)
- BTN1A1 (butyrophilin subfamily 1 member A1)
- CETN2 (centrin 2)
- TXNRD3 (thioredoxin reductase 3)
- RAC2 (Rac family small GTPase 2)
- CHD9NB (CHD9 neighbor)
- OXCT1 (3-oxoacid CoA-transferase 1)
- CZIB (CXXC motif containing zinc binding protein)
- NT5DC3 (5'-nucleotidase domain containing 3)
- TBC1D5 (TBC1 domain family member 5)
- AGO2 (argonaute RISC catalytic component 2)
- EGFR (epidermal growth factor receptor)
- SPA17 (sperm autoantigenic protein 17)
- BPI (bactericidal permeability increasing protein)
- CHN1 (chimerin 1)
- NUP210 (nucleoporin 210)
- CRELD2 (CRELD disulfide isomerase 2)
- ITGB5 (integrin subunit beta 5)
- FOSL1 (FOS like 1, AP-1 transcription factor subunit)
- TCTN1 (tectonic family member 1)
- CBY1 (chibby 1, beta catenin antagonist)
- TMEM43 (transmembrane protein 43)
- RAB3D (RAB3D, member RAS oncogene family)

Decreased expression (79):
S100A8 GDF15 KRT14 SGK1 MSMO1 SLC7A5 SLC25A46 DNAJA3 PRR15L RNF167 GOLT1B CD58 DDIT4 TUBA4A CDPF1 HSPB1 ITGAE PIK3C2B CLPX ATP6V0B INSIG1 S100A4 CIAPIN1 PFN1 VDAC1
CTNND1 ABHD4 ATF5 RNASE7 SLC35A1 GTPBP8 MAGEH1 WDR26 AGL EMC7 MRPL49 SEC24C GGPS1 RNF139 CCDC69 PIK3R3 ALDOC TRIB3 TMX2 SHOC2 SH3D19 LBR RETREG3 ZNF432 IARS2
SEPHS2 RCOR3 GPR20 STXBP2 MINDY1 SLC25A44 CHD8 QPRT RHCG OSTM1 TBCE CD81 SLC39A7 ADGRE5 PCDH17 FLVCR2 USP8 OXR1 IFI30 PRR13 H2AC19 NKAPD1 SULT2B1 ANKS1A NELL1
ARID4B BFAR MT1X TMEM184C

Set: CRCGN016_MCF10A.WT.HP_24H:G17
sirolimus 3.33 um perturbation at 24 h in MCF10A.WT.HP (Carcinogenome)
